# GPR61 knockdown 96h PC3

Organism: Homo sapiens
Source: Enrichr library L1000 Kinase and GPCR Perturbations
Set type: genes differentially expressed after knockdown, knockout, mutation or overexpression of the named gene
Resource: https://clue.io/

Up-regulated or higher (300):
ABHD3, ACADS, ACOT11, ACTG1, ADAM30, AGPAT5, AGRN, AK2, APOBEC1, ARFGAP3, ARHGAP17, ARHGAP19, ARMC7, BCL3, BMP3, BMX, BRD3OS, BTNL2, C1QB, CA7, CAMK1D, CARD10, CASP10, CATSPERG, CCDC57,
CCDC88C, CCNA2, CCNG2, CCNJL, CCT8L2, CD1E, CD4, CDCA3, CDK3, CDKL5, CEACAM3, CEP250, CES1P1, CFAP410, CHMP5, CHRNE, CHTOP, CIITA, CKS2, CNGB3, COQ6, CRB1, CREB1, CRYGA, CST8,
CTC1, CTNNBL1, CYBB, CZIB, DAXX, DCAF13, DDX43, DEFA6, DERL1, DGCR6L, DGKG, DISC1, DMTF1, DNAH3, DNM3, DUS1L, DUSP21, E2F3, ECE2, EIF2B5, EMC1, EPB41L4A, ERBB3, EVX1, FAAP24,
FAF2, FAM182B, FAM20B, FBXL18, FER1L4, FGD2, FRMD1, FRMD8, FSCN1, GABRQ, GABRR2, GARRE1, GATA1, GATA2, GATB, GCHFR, GFOD3P, GFRA3, GIP, GLRA2, GNAI2, GNAT2, GNRH2, GOLGA8G, GPR32,
GPR4, GRIA1, GRIP1, GRK5, GTF2B, GTF2H3, GTPBP1, H1-1, H2AC18, H3C10, H3C8, HBE1, HES1, HFE, HNRNPK, HP1BP3, HPCAL4, HRH1, HROB, HSD17B8, IGF1R, IGFALS, IL18BP, IL1RAPL1, IRF2,
JRK, KCNA1, KCNC3, KIF2C, KIFC3, KIR2DL1, KIR2DS1, KIR3DL1, KLF17P1, KLHL1, KLHL21, KLK14, KMT5A, KREMEN2, KRTAP1-1, LAGE3, LCMT2, LCT, LDAF1, LDHA, LGALS8, LHX3, LILRA5, LOC100130741, LOC100505870,
LOC730227, LY6G5C, MADCAM1, MAMLD1, MAP1A, MAU2, MCM4, MEF2C, MIR600HG, MIR622, MKRN7P, MRPL57, MTA2, MTHFR, MTHFSD, MTNR1B, MUC13, MYBPH, MYC, MYCBP, MYH15, MYL9, NCKIPSD, NGB, NHLH1,
NOCT, NOL8, NOS1, NPR3, NSD3, NTN3, NUDCD3, NUDT3, NUP85, OGA, OSBP, P4HA2, PCDHA10, PCDHB1, PFKFB4, PFKL, PGAP3, PHF2, PHLDA2, PIP4K2B, PLEKHA4, PLIN3, PNO1, POLR1B, POLR2E,
POLRMT, POMT2, POU2F2, PPARD, PPARG, PPIB, PPIP5K1, PRAMEF12, PROP1, PRPF4, PRPSAP1, PRX, PSG11, PSMD5, PTMS, PTPRE, RAP1GAP, RARB, RBFOX1, RBM12B-AS1, RBM4B, RECQL5, REEP1, RETREG2, RHOF,
RNF122, RNF31, RPA1, RPL37A, RREB1, RRP8, RRS1, RUNX1, RYK, SAFB2, SARDH, SATB2, SCMH1, SDHB, SEMA6B, SEMA7A, SERPIND1, SERPING1, SFRP5, SLC14A2, SLC25A12, SLC25A23, SLC35A1, SLC35E2B, SLC6A6,
SLC6A9, SLC9A3, SMC6, SOCS3, SORBS2, SOX4, SPI1, SSX3, ST8SIA4, STX7, SUGP1, SYNGR1, TAF2, TBC1D12, TBX4, TBXA2R, TCP10L3, TEK, TGM5, THOC1, TINF2, TMEM143, TNP1, TNPO2, TP53BP1,
TP53I11, TRBC2, TRIM31, TRIM46, TRPV5, TUBGCP4, TWF2, UBAP1, UNC45A, UNKL, USP22, USP7, VWA7, XRCC2, XRCC3, XYLB, YEATS2, ZC3H12A, ZC3H7B, ZFP36, ZFTRAF1, ZNF10, ZNF224, ZNF580, ZSCAN9

Down-regulated or lower (300):
POMP, DLD, RPS3, HCG26, TDRD7, EMILIN2, TRPM3, TAS2R7, CT62, ACTR10, ATP5MC3, GTF3A, PACRG, SLC2A10, PATJ, TTPA, SIRT4, ZNF107, ELAC1, CYCS, ARHGAP10, ZNF362, SLC25A30, DMAC2L, VPS54,
HSDL2, CHD4, LHX1, DYNC2I1, RTF2, DNASE1, TFIP11, HPSE2, GPR85, OR1G1, DGKE, GAGE1, GAB2, ATG2B, HMMR, RBM7, OR2H1, TDRD3, NUDT11, STK3, GNGT1, KLHL22, ERGIC2, TOP3A, TRMT11,
RPLP0, METTL5, LFNG, ADAM2, INSL5, TBC1D29P, KRT37, RPA2, IFNA2, DHX58, MOXD1, PHTF2, PLAAT4, EIF2B3, MXD3, RBMY2FP, GOLGA2P5, AVPR1A, IL1RAPL2, PDE5A, GNPDA1, UFC1, CILP, NT5DC2, SLC19A4P,
KCNK7, FAM86C1P, H2BC13, IQCH, ZNF428, RAD54B, SFRP1, GEMIN8, PIBF1, LOC51145, DYNC1LI2, XPA, MGST3, P3H3, GSTA1, RPS16, KCTD9, CHD2, LBX1, HBP1, LARP4, FLRT3, NPM1, ACSM1, ONECUT1,
LMBR1L, PGRMC1, PIK3R4, IL3, LOC100507164, MRPS2, SPAG7, DUSP14, IAPP, ERC1, NSUN5P2, B4GALT6, PRKG1, OR7E19P, CISD1, LY6G6C, ARL4D, MPDZ, IGHG1, SLC24A1, BICDL1, STEEP1, FAM76A, EFHC2, MMP26,
BAD, CDC42, RFX7, PF4V1, ZNF623, CENPT, HOXD13, HIC1, PAX5, ZP2, ELP5, FKRP, CACNA1G, GLE1, IRGC, TLE1, BRD7P3, PKD1L1-AS1, MIA2, TMED5, CSK, AFDN-DT, BUB1, APBB1, POLR2J2,
ASNS, SLC30A10, ANKRA2, RPL23A, ZEB1, MCM3, MICAL3, NPVF, GNL3LP1, AGGF1, SNX6, CLTC, MCOLN3, HSPA8, COG2, E2F1, PRMT2, KRT34, DESI1, CHAC1, SKIC8, RCHY1, ELOVL2, LEMD3, DEPDC1,
KCNG2, B4GALT1, AMOT, ZNF813, OMP, DCAF17, VEGFD, TRPC1, ZNF613, ADAMTS3, ZNF695, CLASP2, HPS1, AGPAT4, H2AZ1, TLCD3A, ADPRM, EMC3, ZNF821, TMEM50A, DUSP3, WRNIP1, TRIM10, CENPA, SCFD1,
ZNF34, KDM4D, ZNF23, SMAD4, NDUFA5, TIMP1, KCNK13, NAA38, ALKBH4, PRAMEF11, LOC389906, PBOV1, PPP2R5E, ZNF287, SGCB, DNAI2, CD81, KRT31, TADA2A, HCN4, SERP1, CARM1, HTN3, ADAM5, C1orf105,
ENY2, LBR, GFM1, CYTH3, CCDC198, SMO, RPS27, SMURF1, NPAT, KRTAP2-4, YME1L1, GPR6, CSPP1, PON3, ZFYVE9, USP29, RPS29, SLC5A5, CRH, TEDAR, PSORS1C1, RPL32, LAMP2, AAGAB, TGM2,
LOC100287483, ZCCHC4, FAM90A1, LRRC20, RC3H2, BLVRA, RPL7A, ASB4, ZDHHC18, MAP3K12, MOS, IFNAR2, SLC11A2, PLSCR1, ZSCAN18, IFNA10, ST3GAL2, TM2D1, RPIA, NAP1L3, RAN, ZMYM5, MTRF1L, MC5R, RNF39,
PLEKHH3, RHPN1-AS1, YY2, RAD51, ALOX12B, PSMD7, MED14, TIMM9, OSM, HUWE1, PPM1A, TXNRD1, AQP7, LRRC37BP1, ATG12, LINC00574, ZBBX, FGF23, SOX2, LCE2B, TAS2R3, PAWR, AIMP1, PDE12, SZT2
